# GSE216043 7 V 8 CISPLATIN HUMAN

Organism: Homo sapiens
Source: Enrichr library RummaGEO DrugPerturbations 2025
Set type: genes differentially expressed after treatment with a drug or compound
Resource: https://rummageo.com/

Up-regulated or higher (1580):
ZNF560, STOX2, CDIP1, GSR, SPEG, NRAS, MAP6, PHTF1, H2AJ, ARMH4, EIF1, TMEM120B, RALGPS2, HIPK1, DFFA, GASK1A, GRB10, HMGN5, COX19, CORIN, HMX1, GRIK4, FAM162B, COL8A2, EMC10,
MICOS10-NBL1, RAB3B, TSPO, SNRPN, TTC39C, ORAI1, RARRES2, ZNF423, FGF4, CTPS2, ESRP1, KLHL7, APOBEC3F, LRP8, WNT5B, LRRC37B, ACOT7, DNMT1, PCYT1B, GPR160, NRIP3, COL26A1, LRAT, H4C15, DGKK,
GPR27, GDF3, NIBAN1, CD200, TRIM61, CACNA1B, TMEM108, DENR, ZNF486, MAPKAPK3, PRSS12, SOX4, PTH1R, NOTCH3, PEX19, DDIT3, RPL5, HELZ2, ITPR2, ZNF121, GSTP1, COL4A5, CTHRC1, TMEM268, ZNF93,
TEX15, BRINP1, MDN1, VSNL1, UTP11, HHLA1, TMSB15B, CCDC80, ZC3HAV1, AIPL1, LASP1NB, C1orf52, AIRE, KAT7, SDC2, MDK, FLII, RRP12, EPHX2, POMC, CHST15, GRID1, PRKAA2, CYP2S1, SERINC5,
SCARA5, LSM4, LHFPL3, ABLIM1, PIM2, SNCB, ZNF729, TRIM25, TOX2, AVL9, MUC12, EDARADD, PTPRN, GPSM1, MALSU1, TOLLIP, COL20A1, STK33, RHOT1, ACOT8, IRS1, NLRP7, KCNS3, TOX, EXT2,
CCDC15, KHDC3L, ELOVL4, PSAT1, GAP43, EPHB6, ARSL, MLXIP, IGDCC3, ZNF827, CCDC88A, MLF2, UPP1, RRM2B, ZNF518B, AUTS2, PKN1, BEX2, FBXO16, GARIN1B, ATP5PB, PLAAT5, CHLSN, MAGED2, TXNIP,
RHEBL1, IGFBP3, ARMCX2, ADAMTS2, SFRP1, BEND4, SACK1F, GKAP1, MAP9, COL6A2, DNAJC8, CBR1, CCDC28B, CEBPZ, CHRFAM7A, TUSC1, USP22, MPRIP, CRABP2, KDM4A, ZNF791, ZNF35, HOXB1, SCGB1D2, STK17A,
MAP1LC3A, ZNF257, DBN1, DHRS4L2, HIP1, JMJD1C, ARMCX3, TIMP4, EPHB2, HYI, RAI1, SAT2, ANO4, EIF4A1, KIF5C, OXCT1, HERC2, TCF7L2, ADNP, SFRP2, SALL2, IDS, SLC35E4, OLIG2, SCAMP5,
ERC2, EDA, CD44, SYT2, KIF15, PDZD11, CSPG4, ANO5, SHC3, SYNGR1, ATAD5, WARS1, INA, MCL1, PCDHB5, MPG, HCK, ANXA6, ZNF585A, SLC25A46, KLRG2, ADCY1, STK39, BEND5, DMKN,
GABRQ, CCDC112, BARX1, CAAP1, BCAS4, IDH3A, FBLL1, PLEKHB2, ATP1A2, RAC2, JUN, GABARAPL1, COL11A1, NAGA, ADA2, SMARCA4, GPX7, HSPB1, ZFP57, ZFYVE9, VSIG10, SP5, AKNA, TCEAL8, C17orf75,
EDIL3, GSDMD, GUCA1ANB-GUCA1A, RAB43, CCNJL, GPM6B, DTNB, GBGT1, MUCL3, TMEM216, THY1, PM20D2, GLT1D1, CKB, PELI2, SORL1, ETFRF1, CYCS, ARL4A, CHODL, ARFGEF2, TDRD5, LRIG3, TENT5B, SACS,
KLHDC9, DOCK3, LGI2, CDH2, WWTR1, AACS, XPC, NDN, EPHB1, B3GALT5, B4GALT5, MYO1D, FJX1, SLC38A1, PRKAR2B, AGPAT4, GLI3, NUDT11, DCAF13, ASB1, WWP1, NODAL, SCG2, PPP1CC, KCTD10,
RPAP3, KCNJ12, LMCD1, TLR2, MFSD2A, DNAAF3, UBE2V1, MPV17L, GOLIM4, VASH2, DHTKD1, TMEM51, DGCR6L, ZYX, SLC16A8, CCNA2, SPTBN1, MRPS35, SUSD3, KLK13, BCL11A, ZNF738, ARSI, PIN4, APOBEC3H,
ALDH3A2, NDRG4, SPINK5, ZNF208, FBXO36, FGF19, RALA, SMOX, NRN1, FAM78B, CD177, HSD17B4, EIF3A, SIKE1, DNAI7, BICD1, IFRD1, NAA38, CMKLR1, EPHA8, NSD1, CFDP1, SLC22A2, REST, DCLRE1B,
TAFA5, FXR1, CXXC4, ZNF608, AARS1, ZIC5, TIMM44, SERBP1, NANOGP8, CCM2L, ZCCHC17, LYL1, GRIP2, PMAIP1, GPT2, BRSK2, ZNF483, DMBX1, MAN1C1, PARP12, NECAB1, ZNF667, EPDR1, F8A1, SCN5A,
GDA, CBX3, VENTX, FOSL1, CYP1B1, COL18A1, SGPL1, CNIH4, EIF4G3, TRO, FAIM2, BST2, ZFP42, CDH8, CISD1, ZNF414, FZD2, STAB1, TSEN2, ZSWIM6, BLTP1, TEX30, CACNA2D2, TAOK1, SLCO4C1,
CCL26, MYO3A, LDHD, FAM184A, DHRS4, SMIM29, PRRX2, SLC16A2, PLPP5, SNX8, ETV4, CNGA1, N4BP3, GLG1, ASAP2, ARMC1, POU5F1, DDX27, SLC6A11, ZNF711, PAQR5, ALPL, SCO1, DYRK4, ZNF354C,
CAVIN1, EGLN3, AURKC, CAPRIN2, KIRREL1, HESX1, MEIS3, RNASE1, GPRC5C, LDOC1, MT2A, CNN3, REEP6, NT5DC2, FUCA1, BLVRA, CHST2, MAF, APCDD1L, CCDC192, SV2A, GPX3, ID1, TRPV4, GDF11,
IL23A, STAT3, FAM222B, CD81, HOXB3, MORF4L1, NKX1-2, CENPS-CORT, MTFR1, ZNF550, PELP1, KCNQ2, EIF2S2, KCNG3, RAPGEFL1, PBX1, ITM2A, NLGN1, CRMP1, MSH6, CSE1L, TBL1X, ZC4H2, SLC4A5, H1-1,
ARPC4-TTLL3, MRPS23, FLCN, C5orf63, IFITM1, SYT6, BRF2, JAZF1, UNC5B, GALNT12, SH3BGRL3, LCK, SMARCC1, ADD2, BBC3, TRIM15, CRIPTO3, NCS1, BCAT1, COPA, CRYM, TXNDC15, KCNN1, UACA, AK3,
C1RL, TCF7L1, MID2, RET, ZIK1, APCDD1, RDM1, IRAK1BP1, CLEC4D, ZFAND1, RADIL, ZMAT3, KLKB1, ELFN1, NLE1, CHAC1, C14orf132, COPS3, MCAM, PORCN, ASRGL1, RHNO1, LEFTY2, EPHA1, GABBR1,
ZSCAN10, ZRSR2, SLC35H1, PBDC1, H1-3, IRAG1, JARID2, AASS, TMEM150C, CCNJ, OTUD6B, RFLNB, TET1, PIAS2, ELAVL4, OSBPL5, ASCL1, CCDC71L, BCKDK, KLHDC8A, PTK7, HBEGF, TMEM134, AP5Z1, MAD2L1,
MAP3K21, MMP9, NUAK1, CPT1A, RYR2, TUBB2B, SHMT2, RND2, GFPT1, ZNF98, UMODL1, RSBN1, ALDOC, PDGFA, UPF3B, ZNF618, INPP5F, RELB, WIPF3, TBKBP1, GALNTL6, NCAN, FBXO11, RFC2, ATP12A,
MTF2, TAX1BP1, PRELID1, FOXH1, UQCC1, BMP4, BRWD3, ARHGEF28, CRYGD, TNFSF9, TCF7, MEIOB, ITK, ATP6V1E2, ARL4D, MYOCD, TOMM7, PALS2, AP3M2, VANGL2, ATXN1, GCHFR, ALDH2, PTPN9, LIMK1,
EHHADH, CERS6, CAPN5, GALNT8, SLC35F3, IGFBP4, KPNA6, TRDN, P3H3, TLL2, TMEFF2, CHST11, PCDH10, AP2B1, ITM2C, CRIPTO, SMARCA1, ZNF676, TSPAN18, MAGED4, ALKBH3, LLGL1, RIMS3, GRB14, PDPN,
HEY2, RIC3, NFATC4, NMNAT3, KDELR2, TOX3, ZNF570, PTGR1, FABP6, FXYD6-FXYD2, PDZRN3, CPE, CHST4, ZYG11A, UNC5D, ZNF626, IDH1, SAE1, SMARCA5, ASCC1, NINL, RPL11, PRMT2, GRB7, CYP2R1,
SRCIN1, PMEPA1, RPS6KA2, CTNNBIP1, ADH5, PRAC1, MLLT11, PLEKHB1, ATF7IP, BCL7A, PDHX, UTF1, TRIM44, MAD2L2, CHFR, FAXDC2, PSIP1, PARP11, ZNF329, RAB39B, CD24, PTAFR, UGCG, KIFBP, ADGRL2,
P2RX1, ADAMTS12, TRNP1, ZNF195, CXCL12, GNPDA1, MLXIPL, ZNF334, GPN1, REEP2, HVCN1, CACNG7, TUBB2A, RNF41, FBXO44, PPP1R1A, IL17RD, LRRK1, HOXA13, CDKL5, UNC119, CAVIN3, TRIM46, BACC1, SULT2B1,
FABP5, SNX7, LCTL, CENPV, MYOZ3, S1PR5, SNAPC3, MAP3K13, PSEN2, CXADR, LPAR3, SPAG7, NACAD, PTPN12, PPP1R26, SLC7A3, CPXM1, FYN, ZSCAN18, PCNX2, GPC6, AZIN2, M1AP, CACNB1, CLSTN1,
CREB5, PLAAT4, KYAT1, ADCY2, FOXN3, PCDH18, TCN2, ATL3, CCDC68, ITGA9, ECI2, TPP2, KIF1B, METAP2, C3orf18, MYO10, IFT52, SAP18, SETD5, ZNF22, CA8, DCP1B, HIF1AN, KCNJ8, FAM107B,
AIFM1, NTS, C1R, EMB, PDGFRA, USP32, YARS1, UBTD1, SLC1A4, AK4, TECPR2, GNG7, RNASET2, BRD4, MAPK1, EHD1, RTP1, CAMK2N1, ZSWIM7, GATA5, PLAAT3, CHST1, KRTCAP3, MT1G, KIAA0040,
KLHL4, TMC6, GGTLC2, TULP3, ATP4A, SARS1, SULF2, CACNA2D1, SUSD2, SPRY4, ZFAND4, UGT8, NXN, GFM1, MTHFD2, SLFN12, MIMS2, RHBDL3, RASGEF1A, MIEN1, MEGF6, EIF2S3, TAC3, TTF2, CALB1,
PYGB, TMTC1, LYPD6, LTA4H, EXOSC9, UGT3A2, FGF13, TMEM42, SLC7A6OS, RNF187, YIPF5, ZNF84, DENND11, JPH1, ADRA2B, CALM3, MAN1A1, PLCG1, MELTF, TRIB2, MIXL1, ARAP3, DLK1, PECAM1, MAP4K1,
P3H4, DTX3, ERLN, FMC1-LUC7L2, MRPL51, SCGB3A2, MT1A, ARRDC2, SOCS4, ETNK1, TRABD2B, UCHL1, NSUN7, MKRN1, ADCYAP1R1, HRH2, KCTD14, SNCAIP, SEPHS1, MLEC, NEFL, AKIRIN1, TUB, TARS1, CCDC172,
DEPTOR, ETV1, DIAPH2, KIF3C, HSP90AB1, KLF7, GMPR, DDX52, CDKN1C, ZNF300, COL6A1, JAKMIP3, LAMC3, STAT5A, TMEM220, CSDE1, NANOG, LDB2, DPYSL4, TCEA1, CFH, C7orf57, PLD4, CCZ1B, FGD4,
IGLON5, RRAGC, PARVB, SALL1, TBC1D23, GPN2, RASL10B, PRR5L, RPA3, AHCYL1, ERGIC1, SLC16A9, FBXO2, NOL4L, TMEM232, SCAMP1, CLCN4, INKA2, KCNK1, KIF1A, ZDHHC9, CCT6A, EPHA4, TMEM59L, ZNF512,
KIF1C, PARL, LRP3, AP1S2, SLFN13, DDHD1, ELAC2, NSRP1, PRDM1, DPPA4, ABI3, ASNS, ZNF649, SCN4A, RFTN1, ANAPC16, ATCAY, HLA-C, SNCG, CDCA7L, POLA1, SNX21, NIPSNAP1, SLC17A9, SMIM10L2B,
CALY, FSTL4, TMEM229B, GARIN5A, ADA, TRIM24, NMT2, RAPGEF3, YWHAE, SLC16A1, DHCR24, TMEM98, USP9X, GDAP1L1, PHGDH, PROM1, NME5, JPH3, PRDX1, MLF1, PCIF1, ZNF677, GDF15, SHFL, PTBP2,
WDR3, FOXL2, MAPRE2, IFITM2, SPOCK1, TTLL6, TTC39B, CARS1, RNASEH2A, ENPP5, RESF1, CALCOCO2, NES, LINGO1, OTX2, MYEF2, SEZ6L2, MID1IP1, SRPK2, CKAP4, PLEKHO1, SH3GLB1, PLA2G7, YBX3, ZNF644,
DNAJC18, RTCA, MTREX, SIRPA, ARSD, ALDH1L2, ARG2, SPRING1, PDHA1, CSNK1E, FGD5, SULT1A2, NDUFAF7, CLDN19, CD82, SCG3, ALS2, MEIOC, ZNF418, NCBP2, CCDC63, TTC19, OLFM1, RUNX1T1, ACAD11,
SP4, ZNF106, IL6R, TNRC6C, MGARP, TSC22D3, EID1, THRA, DPH5, DCAF12L1, ZNF404, SH2D3C, SEPTIN5, UST, DECR1, GOLPH3L, SH2B3, EDNRA, MRPL42, IL32, OLFML3, USO1, BTF3L4, PLCB4, POU5F1B,
NRK, STAC2, LPAR1, TMEM8B, EML1, VEGFB, FIBCD1, SPAG8, MAGEH1, CXXC1, GAREM2, AIFM2, SOX21, CEBPZOS, RPL39L, UNC13A, PREX2, H2BC1, SCCPDH, TUSC3, GARS1, CYB5A, CLSTN3, TLCD5, SERF1B,
PALD1, NME4, FERMT2, NDC1, SAMHD1, SKIL, WDHD1, POU3F1, XKR6, KCNK12, PLEKHA5, ADGRL1, ZMAT4, SYT13, FAM124A, PRICKLE1, ZNF469, CDC50B, GPRC5B, SALL3, PPP2R2B, UGT3A1, PTGS1, VPS8, PCBP3,
RBPMS2, SLC29A4, PROC, PXDN, H2AC4, KIAA0930, ZNF695, MAP4, AMDHD1, DNTTIP1, TMEM92, HSPA4, SLC6A6, FKBP1B, SLC30A3, LOC102724560, ZNF682, SORBS1, HELLS, KIF5A, CERK, ATP1B2, CTBP2, ZNF91, MIER1,
CDH15, PTPRD, TMEM215, SOX9, CEND1, TCL1B, MARCHF3, PAPPA, CYP1A1, GTF3C1, SF3A3, TUBB3, JADE1, RBBP7, RAB6B, GAS7, ADAM23, STOM, ETV5, PGBD5, ARF3, CXCL14, LRRC8C, PLEKHG5, MPP2,
GSPT2, PPP2R2C, FAM171A1, GNG11, WSCD1, CELF2, PCDH1, RIIAD1, MAPK8IP1, VCAN, H2AC11, TESC, TRNT1, ASH2L, CNTLN, PCSK9, HAPLN3, RHOQ, RPF1, RTL8B, GAL3ST3, TAMALIN, VRK1, DHX33, SMARCE1,
CAMK1D, LRIG2, CLDN10, SSR3, SLC4A1AP, HPGD, ELAVL3, MMP24OS, FLNA, SIX1, PGAP6, RERE, ZMYND8, TFPI2, ZNF10, ZDHHC15, PDLIM4, JAG1, UCP2, BTN2A2, RSPH10B2, EPOR, RPL22L1, N4BP1, FNDC4,
TP53I11, PRDX4, OAZ2, GPR3, TUBA1A, SYN3, HLTF, NDUFA9, FSTL1, WDR55, MARCKS, LRRN1, PNMA2, SLC7A1, VAT1, RBIS, MAP7D2, SRSF12, PGGHG, RPL15, CETN3, RGS2, PCK2, PCDHB16, ERP29,
MACF1, CGNL1, HS3ST3A1, GNAI3, UBXN11, HLA-A, ITGA2, TMEM131L, GGT1, LPGAT1, IQGAP2, MTCH1, RPL26, PTPRS, GALP, CIB2, GPC3, CDC6, GSG1L, TMEM38A, PPP1R1B, HOXB13, PLSCR1, CIMAP3, ZNF462,
DCTN2, EIF4EBP1, EFNB3, KITLG, SEMA6A, PDE6G, SYT14, CHST7, PDZD4, MICA, KIF2C, IRX1, FLNC, TSHZ3, DRAXIN, ACLY, CRCP, HOMER2, ZNF814, SURF6, RHBDD1, ZNF625, IVD, NOS1AP, AMIGO2,
B9D1, GCLM, PRKCQ, AJAP1, ICA1, IL20RB, DDX43, PRKAB2, LYPD1, CHGA, SBK1, LARS1, NEFH, APOBEC3D, LRRC4B, ERCC2, EPB41L2, PHB2, BARD1, NUDT10, CERS1, MAGED4B, DST, AKR1A1, H2BC4,
SERPINE2, CDCP1, PAPSS2, MARS1, PPIC, ID4, UGP2, TIPE1, PROK2, DDIT4, BBS7, PHLDA1, ABHD12B, SPTLC2, FBXO17, ACSM6, RPL7, SCNN1A, ATRX, LRFN5, C12orf57, CHST9, RPL23, ZNF135, ORAI2,
MT1E, TIMP1, TSTD1, DKK3, ENPP4, LRCH2, BCL11B, SLC4A7, TRIM71, TUBB4A, WIPI2, SLC10A4, RNF216, TMEM35A, MAGEB2, PLSCR4, PTTG1, ST6GALNAC3, NGFR, SLC4A3, SYN2, PDE9A, TRIM14, SYAP1, HSPA12A,
ATPAF1, BIVM, CECR2, TPST2, YARS2, ETS1, HDGFL3, GPR37L1, HLA-DRB1, ODAD4, IRS2, GLI2, INTS13, PANX2, PACS2, CPNE9, GPR62, MT1H, PLCD1, PRKCB, POLE4, MORN4, PLP1, MT1F, TSR2,
INSYN2B, RNF114, SLC5A9, DCLK1, TBC1D16, DOC2B, PRPH2, LHX8, IFFO1, ZNF532, C1orf116, MMP15, SMIM18, SYN1, LARP1B, GFPT2, NFYB, SPIRE1, DDX19B, HTR3A, LOXHD1, SMKR1, POGLUT2, HOMER3, NKD1,
SESN3, ZNF605, FUBP1, ZDHHC19, TRIM2, BGN, EIF1AX, SOX2, HUS1, PMP22, VAT1L, PELI1, FAHD2B, NCOR2, PTP4A3, VIM, C1QTNF2, TYW3, CR1L, RAB3GAP1, ENPP1, ZNF829, PRELID2, APBB1, KRT81,
SCRN1, SLC6A8, TMEM47, FANCD2, L1CAM, FAM216A, ZNF502, PPP1R14A, GPBP1L1, DNM1L, BRK1, SEPTIN3, PODXL, HYCC1, PRPS1L1, MAP1B, DPYSL3, IFI16, SYK, BEX5, ZNF175, EMG1, CCDC136, YIF1B, CRABP1,
FBXO43, MNS1, BLTP3A, HACD1, PRDM14, USP51, MEGF10, BACE2, BMP7, RPL41, RASSF4, TERF1, GAD2, PGAM4, NREP, FAM43B, GGCT, TBCA, COL23A1, ANKRD18A, PCOLCE2, ZNF134, AP2M1, LARP6, GABRA5,
CHIC1, KCNK15, RND3, AFF2, KDR, CISD3, SMIM7, ZIC3, SLC43A1, FAM114A1, C19orf85, NFE2L1, ZNF578, SPARC, SMIM10, KCNH2, FIMP1, GADD45GIP1, TPSG1, CTDSP2, SLC7A11, GSTO1, MBOAT1, MSN, ARHGAP4,
IRX3, HAS2, A1BG, RASD1, SENP2, HMGA2, PTPN5, GABRB3, PIK3AP1, MBD4, MRPL10, PTGES3, RASL11B, H2BC14, ENO2, ENHO, ARTN, CACHD1, GJA1, WNT3, SCARB1, RBP1, SHC2, USP48, CD83,
TMEM53, GNAI2, LITAF, CHST6, EFNA2, EPHX3, NAP1L3, ASL, NAP1L2, EPPK1, TCF19, WNK3, IFIT5, ZNF286A, SHPK, HTR1D, NPIPA5, RSRC2, LIMD2, RPRM, KIF7, BOK, NASP, DSCAM, RBP7,
MRPL17, TPM2, PKMYT1, CRLF1, PTMA, HNMT, JAML, L1TD1, OGA, TXLNG, USP44, ADGRV1, SESN2, RAD51AP1, CDHR1, SHF, QDPR, HLA-DQA1, TRIB3, PIMREG, NMU, ELOVL5, SMIM24, VRTN, WFIKKN1,
NETO2, VCL, GEMIN8, IFITM3, PVR, CCND2, IFT56, ZNF154, PTPRZ1, MTA3, ALCAM, TRIML2, RBMX, DUSP8, DENND10, CHST13, HLA-B, IFNLR1, SPRED1, CAMLG, PTPN13, CBFA2T3, EPB41, SERINC3, RB1CC1,
BBS9, FRAT2, PIGL, MPP3, SLC25A11

Down-regulated or lower (1062):
AAK1, ABCG2, ABHD5, ACER3, ACKR2, ACTN1, ACTR1B, ACTR3, ACY1, ADAM9, ADAMTS1, ADAP2, ADGRG1, ADI1, ADIPOR2, AEBP2, AFAP1L1, AFDN, AGPAT5, AIF1, AIF1L, AKAP11, AKAP17A, AKR1B1, ALAD,
ALDH5A1, ALG11, ALG3, ALG5, ALG9, ALPG, ALPK3, ALPP, AMDHD2, AMOTL1, AMOTL2, ANAPC13, ANKRD33B, ANKRD49, ANKRD6, ANO6, ANP32A, ANP32B, ANPEP, ANXA2, ANXA8L1, AP5B1, APLP2, APOBR, APOD,
APOL4, APRT, ARF6, ARHGAP10, ARHGAP18, ARHGAP5, ARHGEF33, ARHGEF7, ARID3A, ARL11, ARL4C, ARL6IP1, ARPC1B, ARPC2, ARPC5, ASAP1, ASCL2, ASIC1, ASXL1, ATAD2, ATAD3B, ATMIN, ATOX1, ATP11A, ATP11C,
ATP1B3, ATP2B4, ATP2C1, ATP5F1E, ATP5MC2, ATP5MG, ATP5MJ, ATP6AP1, ATP6V1A, ATP6V1B1, ATP6V1B2, ATP6V1C2, ATP8B1, B3GALT6, B4GALT1, BAG1, BASP1, BATF, BBX, BCL9L, BCLAF1, BEST1, BHLHE41, BIRC2, BKGD,
BMF, BNIP3L, BOLA2B, BORCS7, BRCA2, BRCC3, BRD2, BRD9, BTG1, BTN3A3, BUB1B-PAK6, BZW1, C11orf52, C14orf180, C1GALT1C1, C1orf105, C1orf198, C1orf21, C1QTNF6, C22orf39, C2orf69, C2orf72, C8G, C9orf40, CA12,
CAB39L, CALD1, CALM1, CAND1, CANX, CAPN12, CAPN2, CAPN6, CARD18, CASP14, CAV1, CCBE1, CCDC125, CCDC14, CCDC92, CCKBR, CCND1, CCND3, CCNK, CCT2, CD164, CD47, CD55, CD99L2, CDC25B,
CDC42EP3, CDCA7, CDH5, CDKN1B, CDKN2A, CDKN2C, CDX1, CEBPA, CEBPD, CENPB, CENPE, CENPP, CEP295, CEP72, CFAP210, CFAP68, CFL2, CHD7, CHEK2, CHGA, CHML, CHMP1B, CHRM5, CIP2A, CITED2,
CKAP2, CKLF, CLDN4, CLDN6, CLEC1A, CLIC3, CLIP1, CLMP, CLPTM1L, CMBL, CMPK1, CMTM4, CNDP2, CNOT2, CNOT6, CNRIP1, COL12A1, COL21A1, COL27A1, COL4A2, COL5A2, COL9A3, COLEC11, COLEC12, COMMD3,
COMMD3-BMI1, COMMD6, COPS6, CORO1C, CORO2A, COX20, COX5B, COX7C, CPM, CRACDL, CRYBA2, CRYBG2, CSAG1, CSAG2, CSAG3, CSF1R, CSNK2B, CSRP1, CTAGE1, CTF1, CTNNB1, CTNND1, CTPS1, CTSB, CTSH,
CTSV, CTTNBP2, CUL1, CUL4A, CWC15, CXorf49B, CXorf65, CYP11A1, CYP19A1, CYP2C18, CYP3A7-CYP3A51P, DAB2, DAG1, DBR1, DCAF6, DDB1, DDX17, DDX3Y, DERL1, DHX34, DIAPH3, DICER1, DIRAS3, DIS3, DLAT,
DLC1, DLEC1, DLGAP4, DLX3, DLX4, DLX5, DLX6, DNAJC21, DNASE1L1, DND1, DNMT3L, DNPEP, DPEP2, DPF3, DPP9, DROSHA, DSC3, DSG2, DSPP, DSTN, DVL3, DYNLL2, DYNLT3, DYRK2, EBPL,
EEA1, EEF1AKMT1, EEF1B2, EEF1D, EFHD2, EFNA1, EFR3A, EGFR, EI24, EIF1AY, EIF3H, EIF5, ELF3, ELF4, ELOVL6, EMP2, ENAH, ENG, EPAS1, EPB41L3, EPHB4, EPN3, EPS8, EPX, ERAP1,
ERC2, ERO1A, ESD, ESRP2, ESYT2, ETS2, EXOC3, EXOSC4, EXOSC8, EZH2, EZR, FAABTP, FAIM, FAM120A, FAM156A, FAM161B, FAM178B, FAM89A, FAM90A1, FARP2, FARSB, FAU, FBN2, FBXL3, FBXL8,
FBXO25, FBXO4, FBXO9, FCGR1A, FDX1, FERMT1, FEZ2, FHL2, FIGN, FLVCR2, FNIP2, FOLR2, FOSL2, FOXG1, FOXO6, FOXRED2, FRG1, FRMD4A, FRS2, FSAF1, FSTL3, FTH1, FUCA2, FURIN, FXYD3,
FYB1, FZR1, GAB2, GABRA3, GABRE, GALNT1, GALNT11, GALT, GAN, GAS6, GASK1B, GATA2, GATA3, GATA6, GCM1, GCSH, GDPD2, GDPD3, GGTA1, GJA5, GK5, GLB1, GLYAT, GM2A, GNA11,
GNB4, GNS, GOLGB1, GPAT4, GPD2, GPR143, GPR157, GRAMD2A, GREB1L, GRHL1, GSK3B, GTF2F2, GTF3A, GTSF1, GUCY1A2, GXYLT1, H3-3B, H3-7, H4C15, HACD2, HAVCR1, HBG1, HDGF, HEBP2, HEG1,
HEPHL1, HEXIM1, HGSNAT, HIC2, HLA-DRB3, HM13, HMGN2, HMOX1, HMOX2, HNRNPH1, HNRNPR, HNRNPU, HOMER1, HOOK1, HOOK3, HOXB4, HOXB7, HOXC13, HOXC6, HOXC9, HPS1, HPSE2, HRNR, HS3ST3B1, HSPA1A,
HSPE1, HSPH1, HTATIP2, HTATSF1, HTRA4, IDH2, IER5L, IL17D, IL36RN, IL6ST, IMPA2, INIP, INSIG1, INSL4, INTS6, IQGAP1, IRAK1, IRAK4, IRF2BP2, IRX2, ISM2, ISY1-RAB43, ISYNA1, ITGA6, ITGB4,
ITGB5, ITM2B, ITPRIPL2, JAG2, JRKL, JTB, JUP, KANK4, KAT14, KCNH5, KCNJ13, KCNN4, KCNV1, KCTD12, KDM5D, KHNYN, KIFC3, KLHDC10, KMT2C, KRR1, KRT18, KRT19, KRT8, KTN1, L3MBTL2,
LAD1, LAMA1, LAMA5, LAMB1, LAMC1, LAMP2, LCORL, LEP, LEPROT, LGALS12, LGALS16, LHFPL6, LHX4, LIMA1, LIMK2, LIMS1, LLPH, LMBRD1, LMBRD2, LMNA, LMOD2, LNPK, LPCAT2, LRATD1, LRP2,
LRP6, LRPAP1, LRRC1, LRRC3, LRRC58, LRRC61, LRRFIP1, LY6D, LY6G5C, LY6G6C, LY6L, LYN, LYPD2, LYRM2, MACROH2A1, MAGEA12, MAGEA2, MAGEA3, MAGEA6, MAGEA8, MALT1, MAN1A2, MAN2A1, MAP4K5, MAP7,
MARCHF6, MAT2A, MBNL3, MDM2, MED12, MED17, MED4, MESD, METRNL, METTL6, MFAP5, MGAT4A, MGLL, MGST3, MICALL1, MIDEAS, MIMS1, MITF, MIURF, MKI67, MMP14, MMP19, MNX1, MON2, MORC4,
MORF4L2, MORN3, MPO, MPZL1, MRFAP1, MRPL11, MRPL13, MRPL20, MRPL36, MRPS27, MRPS31, MRPS34, MRPS5, MSX2, MTMR1, MTMR2, MTUS2, MUC1, MUC15, MXD1, MXRA7, MXRA8, MYCBP2, MYEOV, MYH9,
MYL11, MYL4, MYO1B, MYO5B, MYO6, MYO7A, MYOD1, MYOF, MYZAP, N4BP2L2, NAA10, NAA16, NAA50, NAB1, NADK2, NAGK, NAP1L1, NAV1, NBPF1, NBPF10, NBPF14, NBPF15, NBPF20, NCAPG, NCF4,
NCKAP5, NDFIP2, NDUFA1, NDUFA6, NDUFAF3, NDUFB4, NDUFS6, NDUFV3, NEDD9, NEK6, NENF, NEURL1, NEURL3, NFKB1, NHERF1, NKAPD1, NKD2, NLRP2B, NMRAL1, NNT, NOL8, NOP56, NPC2, NPIPA3, NPPB,
NR2F1, NR2F2, NR3C2, NR6A1, NSD2, NSD3, NSFL1C, NUCB2, NUFIP1, NUP107, NUP153, NUP155, NUP58, OBI1, ODAM, OLFML1, OLR1, OR5H1, OSBPL10, OSBPL11, OSTM1, OTULIN, OTX1, PA2G4, PAGR1,
PAIP1, PALLD, PAPOLA, PAQR8, PARVA, PAWR, PAX8, PAXX, PCLAF, PDCD6, PDCD6IP, PDE12, PDE4DIP, PDIA5, PDS5B, PEG3, PERP, PET100, PET117, PFKP, PGCKA1, PGF, PGP, PHACTR2, PHC2,
PHF13, PHPT1, PIEZO1, PIK3CB, PIKFYVE, PITX1, PITX2, PKP4, PLA2G2F, PLAC8, PLBD1, PLEK2, PLEKHA6, PLEKHF1, PLTP, PLXNA2, PLXNA3, PLXND1, PMEL, PMEPA1, PNPO, POLA2, POLE3, POLR2L, POMP,
POTEE, POTEI, PPARG, PPME1, PPP1CB, PPP1R12A, PPP1R36, PPP2R3A, PPP2R5A, PPP3CA, PPP4R1, PRC1, PRKAR1A, PROSER1, PRPF38B, PSD4, PSMC2, PSMD5, PSME3IP1, PSMF1, PTBP3, PTCHD4, PTGDS, PTGR3, PTK2,
PTN, PTPRE, PTPRF, PTPRM, PUS7L, PXDC1, PXDN, PXMP4, QKI, RAB11FIP1, RAB11FIP4, RAB14, RAB21, RAB2A, RAB31, RAB33B, RAB3IP, RAB40B, RABL3, RABL6, RAD21, RAD51C, RAI14, RAP1B, RASGRF1,
RASSF2, RB1, RBBP8NL, RBM23, RBM26, RBM47, RDX, REEP1, RELL1, RER1, RERG, RFC3, RFK, RGS16, RHOU, RIN3, RIOX2, RIPK1, RNASEH2B, RNASEH2C, RNF103-CHMP3, RNF128, RNF149, RNPEP, ROPN1L,
RPL14, RPL21, RPL22, RPL31, RPL37, RPS15A, RPS19, RPS20, RPS23, RPS4Y1, RPS6KA4, RRM2, RRP7A, RTN4, RUNX1, RWDD2B, RXRA, S100A10, S100A14, S1PR2, SATB1, SAXO6, SCAF11, SCAMP2, SCD,
SDC4, SDHA, SEPTIN11, SEPTIN14, SEPTIN7, SERPINB1, SERPINB9, SERPINC1, SERTAD2, SERTAD4, SET, SETBP1, SFT2D2, SFTPA2, SGPP1, SH3BP5, SH3GL3, SH3GLB2, SHISA5, SHTN1, SKAP2, SLBP, SLC12A2, SLC12A3, SLC12A9,
SLC16A10, SLC16A3, SLC1A3, SLC22A31, SLC25A21, SLC25A36, SLC25A37, SLC27A6, SLC28A3, SLC2A1, SLC35A1, SLC35C1, SLC35E3, SLC36A1, SLC39A4, SLC39A8, SLC40A1, SLC44A2, SLC49A4, SLC5A11, SLC6A15, SLC6A19, SLC7A2, SLC7A7, SLC9A7,
SLCO4A1, SLU7, SLX1A, SLX1B, SMAP1, SMARCA2, SMDT1, SMIM1, SMIM14, SNRNP25, SNRPB2, SNU13, SNX18, SNX2, SNX6, SOCS6, SORBS2, SOX12, SP6, SP8, SPART, SPATS2L, SPCS3, SPINT2, SPOP,
SPOPL, SPPL2A, SPRYD7, SQLE, SRD5A3, SRP14, SRRT, SRSF2, SRSF8, SSBP4, ST3GAL6, STAG3, STARD10, STEAP1, STK31, STRN, STT3B, SUCLG1, SUGT1, SUMO2, SUPT16H, SUSD1, SVIP, SYNE2, SYNJ2,
SYNPO, TACC1, TAF1D, TANC2, TAOK3, TARDBP, TBC1D4, TBC1D5, TBC1D9B, TBL2, TBX18, TBX2, TCAF1, TCEAL1, TCEAL4, TCEAL9, TCERG1, TCF25, TCF7L2, TEAD1, TEAD3, TEKT5, TENM3, TENT5A, TFAP2A,
TFAP2C, TFDP1, TFDP2, TFEB, TFF1, TFRC, TGFBR3, TGOLN2, THAP7, THOP1, THSD7A, THUMPD2, TIMM17A, TIMM8B, TIMMDC1, TIMP2, TINAGL1, TINCR, TKTL1, TLE3, TLE4, TM7SF3, TMBIM4, TMCO1, TMCO4,
TMED10, TMEM106C, TMEM123, TMEM138, TMEM185B, TMEM191C, TMEM245, TMEM45B, TMEM54, TMEM94, TMOD3, TMPRSS13, TMPRSS4, TMTC4, TMX1, TNFAIP8, TNFSF10, TNIK, TNNI2, TNNT3, TOPBP1, TOR1AIP2, TOX4, TPD52L1, TPM1,
TPM3, TPT1, TRERF1, TREX2, TRIM13, TRIM4, TRIM9, TRIML1, TRIO, TRMT6, TSC22D1, TSEN34, TSHZ1, TSPAN14, TSPAN5, TTC12, TUBB4B, TULP1, U2AF1, UBE2E2, UBE2J1, UBE2Q2, UBL3, UBL4A, UCHL3,
UFC1, UFD1, UFM1, UMPS, UPK2, UQCR11, USP15, USP3, USP47, USP9Y, UTY, UXT, VAMP8, VAPA, VGLL1, VGLL3, VMP1, VPS36, VPS37B, VPS4B, VPS72, VWA1, WBP1L, WBP4, WDR45,
WLS, WNT6, WNT7B, WWC1, XAGE2, XAGE3, XYLT1, YAF2, YAP1, YEATS4, YTHDF1, YTHDF2, YWHAH, ZBTB1, ZBTB7A, ZBTB7B, ZC3H13, ZDHHC14, ZDHHC5, ZFAT, ZFHX3, ZFP36L1, ZFY, ZMYND11, ZNF148,
ZNF280A, ZNF292, ZNF367, ZNF385A, ZNF395, ZNF512B, ZNF521, ZNF664, ZNF704, ZNF750, ZNF761, ZNRF1

Study: GSE216043
